Organism: Homo sapiens
Source: CM4AI KOLF21J CRISPRi Gene Perturbation Atlas, Harmonizome

Up-regulated genes (203):
ABCA8, ACR, ACSM1, ADAD2, ADAM19, ADRB1, ADRB3, AHSG, AKAP1, ANKRD36C, AP4E1, APBB1IP, AQP3, ASB4, ASDURF, BIRC3, BRF2, BTNL3, C15orf62, C3orf18, C8orf74, CASP5, CCDC196, CCNI2, CCT8L2,
CD300LG, CDCA7L, CDKN2B, CELF3, CENPM, CETP, CH25H, CHRND, COG1, CRB1, CSAG1, CTSF, CUEDC1, CXCL2, CYP2C9, DLK2, DNLZ, DQX1, DSG4, DUSP29, DYTN, EBLN1, EDDM3A, EEF1B2, EMP1,
EREG, FABP4, FAIM2, FAM151A, FAM177B, FATE1, FETUB, FGFBP1, FGGY, FOXA2, FOXS1, FPR1, FSD1L, GALP, GCFC2, GFPT1, GNAQ, GREP1, GXYLT1, H2AC19, H3C3, HGFAC, IGFBP7, IGFL1, KASH5,
KBTBD13, KCNA1, KCND2, KCTD4, KHDC3L, KIAA1755, KMT2D, KRTAP5-2, LAMP2, LITAFD, LOC124903372, LPP, LRRC15, LRRC63, LRRC73, LRRC74A, LRRC74B, LTB4R2, LY96, MAGED1, MAGED4B, MAGEH1, MDP1, MEPE, MMP1,
MMP13, MUC21, MYH15, MYO1C, NAA11, NANOS3, NDUFA9, NKAPL, NR2C1, NRARP, NRGN, NXF3, OCM, OIT3, OR1A1, OR2W3, OR4D9, OR51M1, OSTN, PARD3, PARD6G, PARP10, PCDH20, PCDHA1, PCDHA11,
PCDHA7, PDYN, PGAM2, PGBDF, PGM5, PHOSPHO1, PKDREJ, PLAAT2, PPFIA1, PRSS21, PRSS41, PRSS54, PTK6, PTX3, R3HDML, RAB23, RAB44, RAD54B, RBP3, RETNLB, RFX6, RGSL1, RILPL2, ROPN1L, RPL30,
RRP1, SAMD5, SAXO2, SEC61B, SEMA3G, SEMA6A, SFTPB, SLC38A3, SLC39A2, SLC45A2, SLC46A2, SLC4A5, SLC6A13, SLFN13, SMCO3, SMIM23, SMPD3, SPACA5, SPANXC, SPDYE2B, SPEGNB, SPHK1, SPINK7, SPON2, SRGN,
STYXL2, SWI5, SYNGR4, TAF1A, TAF1L, TAS2R60, TBCB, TECRL, TMEM177, TMEM191B, TMIGD3, TNFRSF13B, TPH1, TREX2, TRMT2A, TRMT9B, TRPC5OS, TRPM1, TRPV6, TUBB8, TWSG1, UCMA, UPB1, ZAP70, ZNF177,
ZNF687, ZPLD1, ZSCAN20

Silenced gene: CDKN2AIPNL
